# Rnasequencing Ventral Rhombomere Developing GSE157961 1

Organism: Mus musculus
Source: Enrichr library RNAseq Automatic GEO Signatures Mouse
Set type: genes differentially expressed between conditions of a GEO RNA-seq study

Up-regulated or higher (250):
Abtb1, Acap3, Aco1, Aco2, Adck1, Adcyap1r1, Ago3, Akap6, Akt1, Aldh4a1, Apbb1, Arel1, Arl4c, Armc6, Arnt2, Asphd2, Atg4b, B3gnt2, B4galt2, Bhlhe22, Brk1, Btbd6, Btbd8, Btg3, C1ql1,
Cacna2d1, Cacng5, Cbx7, Ccdc187, Cd47, Cdh8, Cdk10, Cdpf1, Chmp1a, Chrna7, Chrnb2, Ciao3, Clvs1, Cnot12, Copg1, Copz1, Coro1a, Cttn, Dcdc2b, Ddx51, Dema1, Dennd5a, Dhx30, Dio3, Dip2a,
Drg2, Dvl1, Ebf2, Ecd, Egfem1, Egflam, Elp1, Eno1, Epha6, Ephb3, Erlin2, Esam, Fam174b, Fam53b, Fbrs, Fbxo10, Fbxo21, Fign, Flad1, Foxn2, Ftl1-ps1, Gjd2, Glyr1, Gm10175, Gm10288,
Gm10644, Gm11252, GM11518, Gm12517, Gm13456, Gm13570, Gm14633, Gm15427, Gm15681, GM17732, Gm18129, Gm34176, Gm4832, Gm7331, Gm8141, Gm8624, Gpr50, Gprin1, Gps1, Gramd4, Grip1, Grm1, Hdac1, Heatr3, Ip6k2,
Ipo4, Islr2, Itgb4, Jarid2, Jrk, Kcna4, Kcnab2, Kcnip3, Kif26a, Kif26b, Klf12, Klhl13, Kpna6, Lamp5, Lhx4, Lin7a, Lpcat3, Lrba, Lrrc36, Lrrc51, Lrrn3, Ly6e, Lysmd1, Lysmd4, Magel2,
Magi1, Mamdc4, Man1b1, Map2, Mapk4, Ebf3, Mcc, Mcrs1, Med24, Mettl13, Mprip, Mstn, Nat8f3, Nell2, Neurod1, Nfil3, Nid1, Nkain4, Nkx6-1, Nol6, Nptx1, Ntng1, Nup210, Nwd2, Olfm1,
Olfm2, Olfm4, Olfml2b, Pald1, Palm, Pcdh11x, Pcdh9, Pcdhb10, Pcdhb19, Pcdhb7, Pdzk1ip1, Pepd, Phc2, Pin4-ps, Pisd, Pkdcc, Pkn1, Plek, Pou4f2, Ppm1f, Ppp1r11, Prrg2, Psmd9, Ptcd1, Ptprn2,
Pxylp1, Pygb, Qsox1, Rab35, Rab39b, Ranbp3, Rbsn, Rhbdl3, Rmnd5b, Rnasel, Rpl36a-ps2, Rps12-ps19, Scaf8, Sema6a, Sema7a, Sfn, Sgcz, Sgpl1, Shox2, Sirpa, Skor1, Slain1, Slc16a13, Slc22a3, Slc25a44,
Slc37a4, Slc38a10, Sat2, Slc6a4, Slc6a6, Smarca5-ps, Snx6, Speg, Spns2, St3gal2, Strn4, Susd6, Sybu, Syndig1l, Tab1, Taf1c, Tbc1d2b, Thrap3, Tiam1, Tie1, Tiparp, Tmem163, Top3b, Tph2, Tprg1l,
Trappc11, Trim45, Ttc13, Ttc5, Ttpal, Txnrd2, Uba1, Ubn1, Urgcp, Vps13b, Vps35l, Vsx2, Wdr1, Wdr24, Xab2, Ythdf1, Zbtb17, Zbtb34, Zfand2a, Zfp110, Zfp12, Zfp667, Zfp937, Zkscan5, Zpr1

Down-regulated or lower (250):
Otx1, Ccdc107, HIST1H2AP, Anp32b, Ugt3a1, Rpl36a, Aff2, Hs6st1, Mylk4, Pax7, Lancl3, Hdac1-ps, Fam177a2, Hes3, Pm20d1, Dennd1b, Ndst3, Zc3h15, Gad1, Ccdc85b, Mapk10, Tal1, Itga7, Cdk5r2, Gm10518,
Wfdc3, Gm9800, Gm14659, mt-Nd4l, Aqp6, Elavl2, Spats2l, BC029722, Sema3f, Rab11fip1, Ube2v1, Bbc3, Ifi204, Slamf7, Glce, mt-Nd5, Srsf11, Taf13, Gm3755, Shc4, Ndufb2, mt-Atp6, Snx20, Dmtf1l, Taf3,
Blnk, Nicol1, Pgam1, Nudc, Trim5, Cmc2, Kiz, Yy1, Lhx5, Fam204a, Frat2, mt-Nd2, Crb1-ps, Timm10b, Psmg1, Dusp4, Hmgn5, Kti12, Gcm1, Slc32a1, Ints6l, Ltbp4, Dennd10, Spint2, Cfap20,
Adgrb1, Ube2l6, A2m, Stxbp2, Pkmyt1, Cd300lf, Lrtm1, Rps12-ps5, Gadd45gip1, Ndnf, Ncbp2, H2ac6, Lox, H3c10, Entrep2, Cdh23, Rnaseh2c, Gdf1, Acin1, Gm5898, Pdzrn4, Rpl12, Rpp25, Sez6l, Fam222a,
H3c15, St18, Asic4, Espnl, 4921509O09Rik, Eif4ebp1, Gad2, H2ac20, Scrt2, Cdkl3, Prokr1, Dhrs9, Eif5b, Zan, Pbx1, Sap18b, 4933412A08Rik, mt-Atp8, Cox6c, Safb2, Lct, Pfn1, Prickle2, Klhl29, Rpl5,
Creb5, Sox2, Minpp1, Fat1, Unc13d, mt-Nd6, Cfap184, Fth1, Stra6l, Gm15280, H3c1, Mid1, Sst, Zmpste24, RP23-355I5.3, En2, Irx3os, Gm14387, Dnah5, Erich5, Ktn1, Lrrc74b, Cbfa2t3, Irf2bpl, Pcsk1n,
Pde8b, Trir, Ino80b, Uchl5, Chst1, En1, Cacna2d2, Lyar, Ccn3, Gsn, Cox8a, Fbxo17, Mmp16, Ccdc85a, Gm4962, Fabp4, Tmem45b, Upf3b, Trim12a, Dbx1, Nkx1-1, Gata2, Ascl1, Cisd1, Ubxn4,
Tlnrd1, Foxb1, Gse1, H2ac18, Sox11, Irx5, Lmo1, Snrpa1, mt-Nd3, Cd3d, Cnga1, Gm7334, Manf, Mlph, Trim8, Grik3, H2ac10, Gm14849, Ccdc141, Arl6ip4, Gm28661, Rdh12, RP23-108H19.3, Drgx, Slc30a3,
Tmem106b, Alpk2, Taf9, Churc1, Pdcd5, Crot, Gata3un, Gm4617, Atosb, Gata3os, Nrxn3, Sbds, mt-Nd4, Eif4a2, Nxph1, Prkn, H2ac8, H3c2, Lbp, Evx2, Rhox8, Sox14, Zfpm1, Zfpm2, Prokr2,
Gata3, Atp5mc2, Rps16, Id4, Asic1, Utp3, Tcerg1l, Vstm2l, GM20678, Nrip1, Nav2, Sox21, Sh3gl2, Thap1, Cep20, Clta, Tox2, Pcbd2, Ndufaf2, Gm12106, Sec22c, Dok5, Rtca, Ager, Irx3

Study: GSE157961
